minaprine
Homo sapiens, DSigDB

Evidence: expression signature from Connectivity Map microarrays

Down in PC3 cells (9):
ANTXR1 APP GRSF1 LAMP2 NUCKS1 SMIM8 TOX4 TWF1 VDAC3

Up in PC3 cells (1):
- NAG18
